Gene set: BRD-K09250647
Species: Homo sapiens
Database: Harmonizome dataset LINCS L1000 CMAP Chemical Perturbation Consensus Signatures
Set type: small molecule perturbation
Association: gene-small molecule associations by differential expression of gene following small molecule perturbation
Measurement: gene expression by L1000 assay

Increased expression (222):
GADD45B SEM1 UBL3 RSRC1 DEPP1 ZNRD2 ZNF277 STK16 SSR3 SLC5A5 AP3S1 IFITM3 POLDIP2 COPZ2 FBN1 MYOZ1 NDUFS1 SLC9D1 SERPINF1 DDX50 LSM12 OSBPL9 EVI2A PMPCB TMEM131L
PIGP FIBP MRPL11 HDAC2 RNF141 TMEM126B MED28 COMMD9 TUBA4B FTL GFUS IFITM2 RER1 PHF11 BDH2 SSX3 PECR PDHX DUSP22 DAPK2 APIP GNG7 CSNK1G3 LZTS3 SLC66A1
SAP30 RAB40C CD79B IFITM1 AMBRA1 MRPL49 ZNF710 CSNK1A1 CHCHD7 RAB13 BCKDHB RRAS ZFPL1 B4GALT1 FBXL2 H6PD MUC4 ORC3 NUTF2 RARRES2 RAB31 DDR1 JAM3 ARPC1A AIF1
PAN2 KLHL24 GADD45G YIF1A ESD COMP CHPF UGCG PLA2G6 TIAL1 TMEM14A KCNC3 COX7A2L CCDC6 BECN1 SNAI1 NDUFA7 YBX3 AKR1A1 NINJ2 ANKZF1 MYL6B SH3TC1 DBT OSTF1
NTAN1 LLGL1 CD9 GSTA4 PDE6D HDAC5 RENBP CNN3 CHRNB1 NTM KLF3 CRYL1 CDKL2 ARL6IP5 IFT52 LAPTM5 APOC2 C19orf53 RMDN1 RBM3 DDIT3 FPR1 TSPAN14 NIPSNAP1 AKIP1
PPP1CA SLC29A2 MILR1 SINHCAF APOBEC3G CD52 UQCC1 SLC41A3 GMFG COL11A1 HAND1 REEP5 GPX4 GAMT NFE2L1 TRIM13 SPARC TMEM135 HS1BP3 THRAP3 BBS1 SCNN1G MYCBP POFUT1 SUGCT
RAB3D TBC1D1 AGPAT3 ALG12 OSM HOXA6 MACROD1 PREP HIKESHI RWDD2B CYB561 CLEC2B TMEM231 CTBS NABP2 SLC35A3 KIT CP PTPRCAP GID8 SUCLG1 FNDC4 EXTL2 CRLF1 TBC1D2
RRAGD NEIL1 MIS18A CHMP1B ZBTB7B USP16 SLC1A2 DBNDD1 ACP1 SOD2 DNAH3 CNGB3 CYBRD1 PRPF39 AOC4P ART1 DCAKD MAP3K19 SGCB PIK3IP1 PRB1 PYY2 SELENOW MAL TSPAN6
ZNF22 IFT88 CRADD CD48 CD83 PLPBP YIPF2 MXRA8 EML4 PHOX2B ARHGAP26 SV2A TOMM22 FAM171A1 KLF9 DNAJC9 ARHGEF28 PTCRA HSPB1 MRPS33 RPL3L VPS26C

Decreased expression (460):
ZNF510 CTAGE1 PPBPP2 OR1E1 OR11A1 TAS2R1 ZNF180 QTRT2 ADCY10 KRTAP2-4 NOVA1 C6orf47 MC5R CYLC2 HDAC4 OR7A17 DEPDC5 OR6A2 TAS2R16 TNN KCNA1 AIPL1 MYO7B GS1-600G8.3 BAIAP2L2
GOSR1 CHD2 C10orf88 BEGAIN CA1 SMARCA2 SEZ6L KIF24 PLSCR2 GNRHR GRIN2B NOX3 ZNF287 PTHLH FAM135A ZNF609 SNX29P2 ZNF236 SLC2A4 MPPED2 XCR1 IFNA16 OR2J3 PAX4 GCM2
PVT1 ZNF157 MTMR7 TNP2 GON4L USP29 BPESC1 MTNAP1 SPO11 ZSCAN9 RBL1 BCAN CCNJL AKT1 ADAM23 IFNA5 CHRM2 OR2F2 SEMA6D FCGR1A RAVER2 ZNF711 MDC1 ADAMTS6 EPHB1
ZNF268 SLTM TSHB PRDM4 MCF2L2 HNRNPU PARP1 GUCY2F ADAM29 ITGA9 GTPBP10 SYCE1L PLCXD1 LHCGR NSUN7 IMPG1 OR3A3 IGSF9B ZNF484 ZNF695 HCN4 ZNF432 NPVF B3GALT5 FSCN3
CCDC82 OGN SCN11A VENTXP1 ZNF770 BTN1A1 GOLGA1 GPM6A DDX5 GRIA4 RAB3GAP1 OPN1SW MARK3 PPP1R12B CDH4 OR7A10 CCDC144A MC4R ZC3H11A ARHGAP11A KIAA1549L DHX30 RNPS1 UBQLN3 PPP1R11
SLC6A20 ZNF227 SLC26A3 MYO3A EXOC6B YY1AP1 TIAM2 RFPL1 AGBL3 PTBP1 PLA2R1 GFM1 HERC2 USP53 GINS3 CADPS ZNF480 LDHAL6B REN KCNJ10 C2orf42 FLRT1 OR2B2 BEAN1 LCOR
GPX5 GPM6B NRDE2 CLCA3P SNRK ZCCHC4 NMBR ANGEL1 CCDC121 DMP1 ZNF701 FGF4 TRIM9 MAT2A TUBGCP5 TULP2 MORC1 EPS15L1 ZNF174 ZNF391 WRNIP1 CDH9 TAF1A TRAIP TSBP1
OR7E24 TPH1 BCOR KCND3 ZNF81 E2F3 GAN ZNF112 MAGEB3 TAAR2 HS2ST1 ABCF1 RBM41 SMCHD1 IFNA1 CHD8 BAG5 INTS9 KLHL20 LARP4B ZNF835 ZBTB33 ZNF84 AMELX IPPK
RALYL IFNW1 ZSCAN32 GPRC5D XIAP GRM6 ZNF674 AQR MC3R ZNF562 MC2R CITED1 DMWD TLK2 MAP2K7 PI4KB PPARD UBQLN2 GEMIN4 TAS2R13 PI4K2A SFPQ DHX16 ZNF702P FAM204A
MGAM MCL1 BRAP ICMT TRIM36 PYHIN1 NFATC2IP CEACAM3 FAM13C CRB1 B3GALT1 DYNC1H1 UBE3A TTC9 ZNF35 PROZ TUBGCP4 KNL1 ZNF500 DIAPH3 HSPA12A KERA POLR1HASP KRT35 H2BC12
SLC6A2 KLHL18 HERC4 GLRA3 PTH SHCBP1 NR5A1 SIPA1L1 PIWIL1 HAUS6 FBXO4 NDNF KLHDC8A LEP LALBA NEUROD1 RALGAPB PLEKHA2 MYO9A SIRT7 CRYBG1 MTOR GDAP2 TACR1 TREML2
SLC25A31 RAB9BP1 ADAMTS20 TBX4 RHOA PRPF3 CENPQ MAML1 ZNF492 CFAP43 SLC25A44 RABEP2 CDK12 MROH9 CNOT1 WNT2B LRIG2 PPEF2 MYBL1 HRH4 SBSPON AFAP1 PHLDA2 KIRREL1 DCLK2
DDX17 SLC22A13 TUBB6 MAU2 IL9 CELF3 CFAP68 MAML3 MATN2 NFASC PTK2B DCAF1 POU1F1 TNFSF13B PAPOLB SF3A1 RAB40A CAMTA2 TDRKH ADGRV1 ZNF764 RGS20 DNMT3L TAS2R8 CNTN1
VPS50 SLC6A14 EFNB1 ACIN1 CYLC1 BRS3 TEC NYX CDCP1 GNRH1 KNOP1 AP4E1 SI FGF12 TEX12 WLS SERPINB13 CRYGB RBM10 DENND1B AVL9 CHRNB3 TLL1 GMEB1 OR10H2
YLPM1 TPI1 PSIP1 TPMT PER3 RPA1 DKC1 IFNA8 ZFP37 OR2W1 CLEC4E ZNF222 KRTAP9-9 GCM1 CTNND2 ZPBP ZBTB3 RGS7 ADGRB3 CABP5 DDX10 EIF4G2 RARS2 NFRKB PDZRN4
ZNF41 WDR77 ATF5 AGTR2 ABCF3 ST8SIA1 RDH5 RFPL3 CNKSR2 ZNF839 ZC3H14 TTI1 ZNF205-AS1 ARAF PLAGL1 RNF216 OR10J1 GCC1 STRADA CDC45 AKAP10 SLC4A8 DENND5B GRID2 SNX19
DGS2 ZNF80 SUV39H2 RUNX1 RBM34 CLSPN DHFRP3 C1orf21 KPNA1 CRYBB2P1 TEX15 ZNF221 OR10H3 FUT9 KCNMB3 TRPC5 FKBP6 TRAPPC2 ZNF671 NUP210 CT62 ACAD8 URGCP HELLS TTC28
SUPT16H BSN DOHH TRAPPC13 FGF3 MGAT4C KIF20B NDP ZNF749 CNTN5 PRSS16 SLC67A2 KCNV2 PAQR5 THAP9 OR3A1 SPECC1L CCDC47 MAP3K9 GCNT3 DCX CSN2 HNRNPA3P1 SETD4 LIG3
GRIA1 LINS1 IL13 LINC00474 CSHL1 ADAMTS9 ZNF23 DNAJC16 GPATCH2L SETD1B
